Organism: Homo sapiens
Source: Enrichr library LINCS L1000 Chem Pert
Set type: genes differentially expressed after treatment with a drug or compound
Resource: https://clue.io/

Up-regulated or higher (43):
- ACTL7A (actin like 7A)
- ADRA1A (adrenoceptor alpha 1A)
- ALDH1L1 (aldehyde dehydrogenase 1 family member L1)
- ALDOA (aldolase, fructose-bisphosphate A)
- ANK1 (ankyrin 1)
- ASCC3 (activating signal cointegrator 1 complex subunit 3)
- ATP8B2 (ATPase phospholipid transporting 8B2)
- BEX4 (brain expressed X-linked 4)
- BIN3-IT1 (BIN3 intronic transcript 1)
- CBFA2T2 (CBFA2/RUNX1 partner transcriptional co-repressor 2)
- CHIC2 (cysteine rich hydrophobic domain 2)
- CLEC1B (C-type lectin domain family 1 member B)
- CMAS (cytidine monophosphate N-acetylneuraminic acid synthetase)
- COMT (catechol-O-methyltransferase)
- COX5A (cytochrome c oxidase subunit 5A)
- CREBBP (CREB binding lysine acetyltransferase)
- CRISP3 (cysteine rich secretory protein 3)
- DDB1 (damage specific DNA binding protein 1)
- DLGAP4 (DLG associated protein 4)
- DSG2 (desmoglein 2)
- DTNA (dystrobrevin alpha)
- EXT1 (exostosin glycosyltransferase 1)
- FERMT2 (FERM domain containing kindlin 2)
- HAVCR1 (hepatitis A virus cellular receptor 1)
- HMOX1 (heme oxygenase 1)
- HUS1 (HUS1 checkpoint clamp component)
- IL16 (interleukin 16)
- INHBE (inhibin subunit beta E)
- ITGBL1 (integrin subunit beta like 1)
- MAGOHB (mago homolog B, exon junction complex subunit)
- NAXD (NAD(P)HX dehydratase)
- NR0B1 (nuclear receptor subfamily 0 group B member 1)
- NR0B2 (nuclear receptor subfamily 0 group B member 2)
- NR3C1 (nuclear receptor subfamily 3 group C member 1)
- NTRK2 (neurotrophic receptor tyrosine kinase 2)
- PPP4C (protein phosphatase 4 catalytic subunit)
- PPP6R1 (protein phosphatase 6 regulatory subunit 1)
- PRDM5 (PR/SET domain 5)
- PTK2B (protein tyrosine kinase 2 beta)
- RASA1 (RAS p21 protein activator 1)
- SMC1A (structural maintenance of chromosomes 1A)
- ULK2 (unc-51 like autophagy activating kinase 2)
- XK (X-linked Kx blood group antigen, Kell and VPS13A binding protein)

Down-regulated or lower (57):
- ACAD8 (acyl-CoA dehydrogenase family member 8)
- ADAM17 (ADAM metallopeptidase domain 17)
- ADM (adrenomedullin)
- ADRB3 (adrenoceptor beta 3)
- AKT1 (AKT serine/threonine kinase 1)
- AMACR (alpha-methylacyl-CoA racemase)
- ANXA11 (annexin A11)
- APOC4 (apolipoprotein C4)
- ARHGAP11A (Rho GTPase activating protein 11A)
- ARHGAP25 (Rho GTPase activating protein 25)
- ASGR2 (asialoglycoprotein receptor 2)
- ATP9A (ATPase phospholipid transporting 9A)
- ATP9B (ATPase phospholipid transporting 9B)
- BAD (BCL2 associated agonist of cell death)
- BCL2L10 (BCL2 like 10)
- BCL7A (BAF chromatin remodeling complex subunit BCL7A)
- BCLAF1 (BCL2 associated transcription factor 1)
- BFAR (bifunctional apoptosis regulator)
- BHLHE40 (basic helix-loop-helix family member e40)
- BIRC7 (baculoviral IAP repeat containing 7)
- BLCAP (BLCAP apoptosis inducing factor)
- CAPN10 (calpain 10)
- CCL5 (C-C motif chemokine ligand 5)
- CCNE2 (cyclin E2)
- CD7 (CD7 molecule)
- CDC14B (cell division cycle 14B)
- CDC40 (cell division cycle 40)
- CEP72 (centrosomal protein 72)
- CHRNA4 (cholinergic receptor nicotinic alpha 4 subunit)
- CLDN7 (claudin 7)
- CPNE6 (copine 6)
- DLEC1 (DLEC1 cilia and flagella associated protein)
- EIF2B3 (eukaryotic translation initiation factor 2B subunit gamma)
- ENPP1 (ectonucleotide pyrophosphatase/phosphodiesterase 1)
- FAM149B1 (family with sequence similarity 149 member B1)
- GFAP (glial fibrillary acidic protein)
- GRN (granulin precursor)
- HDAC6 (histone deacetylase 6)
- KLHL22 (kelch like family member 22)
- LINC01565 (long independently transcribed non-coding RNA 1565)
- MFSD1 (major facilitator superfamily domain containing 1)
- MYL9 (myosin light chain 9)
- NIPSNAP1 (nipsnap homolog 1)
- NR2F6 (nuclear receptor subfamily 2 group F member 6)
- PAK4 (p21 (RAC1) activated kinase 4)
- PIGB (phosphatidylinositol glycan anchor biosynthesis class B)
- PNKP (polynucleotide kinase 3'-phosphatase)
- PNLIPRP2 (pancreatic lipase related protein 2 (gene/pseudogene))
- RARB (retinoic acid receptor beta)
- REX1BD (required for excision 1-B domain containing)
- SH3BP5 (SH3 domain binding protein 5)
- SLC5A6 (solute carrier family 5 member 6)
- ST3GAL6 (ST3 beta-galactoside alpha-2,3-sialyltransferase 6)
- TMEM230 (transmembrane protein 230)
- UBE3B (ubiquitin protein ligase E3B)
- URI1 (URI1 prefoldin like chaperone)
- ZC2HC1C (zinc finger C2HC-type containing 1C)

Gene set: CPC013 ASC 24H-BRD-K19540840-10.0
